CPC006 A549 6H-narciclasine-10.0
Homo sapiens, Enrichr library LINCS L1000 Chem Pert

Set type: genes differentially expressed after treatment with a drug or compound
Resource: https://clue.io/

Up-regulated or higher (278):
AASS, ABCA5, ABCA6, ABCF2, ACKR4, ACO2, ACTN1, ADAP2, ADCYAP1, ADGRL4, ADRA2A, ADRA2B, AGK, AK2, AKR1B1, ALDH7A1, ALDOB, ALDOC, AMDHD2, ANGPTL2, ANK1, ANKRD10, ANKRD17, ANXA4, AP2S1,
APOC1, APOE, APOO, APOOL, AQP1, ARG2, ARHGAP28, ARHGAP33, ARHGAP35, ARHGEF3, ARID1A, ARID5B, ARIH1, ARSD, ART1, ASIC2, ASPA, ATAD3A, ATP11A, ATP1A1, ATP1B2, ATP2B1, ATP2B3, ATP2C1, ATP5F1D,
ATP6V0C, ATPAF2, ATXN10, BAG4, BAIAP2, BAP1, BATF, BCLAF1, BCR, BIRC5, BMP10, C11orf71, C1orf116, C1orf35, C6orf62, CA14, CA4, CACNG4, CACNG5, CALU, CAPN10, CARD8, CARMIL1, CASP6, CBX3,
CCDC22, CCDC59, CCL18, CCL25, CCND2, CCR9, CD244, CD47, CD59, CD6, CDC45, CDKN1C, CENPF, CENPS, CEP104, CEP72, CEP85, CERS4, CETN1, CFH, CHD8, CHI3L1, CISD1, CLDN15, CLDN7,
CLN8, CNOT4, COL1A1, COPZ2, CPN2, CPS1, CPS1-IT1, CPSF6, CSNK2A1, CST8, CSTF2T, CXCR3, CYP51A1, DDX11, DDX17, DGCR11, DHPS, DLEC1, DNAAF2, DSG2, DSN1, DSTN, DUSP5, DYNLT1, DYRK2,
ECH1, EDEM3, EGF, EHD2, EI24, EIF1AX, EIF4EBP2, ELAVL1, ELF5, ELOVL2, EMC7, EN1, ENTPD4, EPOR, EZH2, FAIM, FAM149B1, FAM174C, FBXL12, FGA, FGF5, FGF6, FGFBP1, FOXC2, FRY,
FUT3, FZD3, FZD8, G3BP1, GABRB3, GALNS, GARRE1, GCAT, GGA2, GHRHR, GIN1, GINS2, GK2, GLP2R, GLRX3, GNAT1, GOLGB1, GPC1, GPR107, GPR22, GREM2, GRIN2A, GUCA1A, GULP1, GYPA,
GZMA, H2BC4, H4C4, HACL2, HAVCR1, HCFC2, HCG4B, HDAC6, HDGFL3, HEMK1, HFE, HGD, HINT1, HLA-C, HLF, HMGA2, HNF4G, HNRNPAB, HOMER2, HOXA1, HOXD1, HSPB1, HUNK, HUS1, INKA2,
ITGB3BP, ITGB4, ITGBL1, IVNS1ABP, JPT2, JUN, KCND2, KCNK1, KIF20A, KRT10, LAMB4, LAP3, LEPR, LINC00597, LMCD1, LRPAP1, LSM14A, MAMLD1, MPC2, MYOZ2, NABP1, NALF1, NOS3, NOX4, NPAS2,
NPC1, NPR2, NPRL3, NRG1, ODR4, OGFRL1, OXA1L, OXSR1, P4HA2, P4HTM, PAGR1, PAX8, PCK2, PGR, PHKB, PKP3, PNP, POLR1C, PPIL2, PPP1CA, PPP2R5B, PRCP, PRKAG2, PSIP1, PSMD9,
PWP1, QKI, RABL6, RAD50, RASL12, REG1CP, RHOV, RNF167, SH3BP5, SLC35A1, SLC37A4, SLC5A6, SORBS3, SPACA9, SYK, SZRD1, TAF1A, TAF4, TAX1BP1, TBC1D1, TRIM13, TSKU, UBE2C, UBQLN2, UGGT1,
UTP14A, XBP1, XPNPEP1

Down-regulated or lower (170):
ACAA1, ACOT7, ACP1, ACTL7A, ADCY1, ADGRB2, ADORA3, AGGF1, AGPAT2, AJAP1, AKAP9, ALDH9A1, ALDOA, ALDOB, AMT, AMZ2, ANKRD12, ANXA2P3, AP3S2, APOA1, ARL1, ARPC2, ASB4, ASB8, ASF1A,
ASS1, ATP5F1C, ATP5MG, ATRN, B3GALT1, BCL6, BGN, BMAL1, BMX, C12orf43, CALR, CANT1, CAPZA1, CASK, CASKIN2, CASP10, CASP3, CCDC85B, CD4, CD81, CD86, CD8A, CENPC, CEP97, CHD3,
CHST3, CLDN11, CLEC1B, CLN3, CNTNAP1, COPB2, CPD, CRB1, CRISP3, CRK, CRTC3, CRY2, CRYBB1, CTNNA1, CUL3, CYP2C9, CYP2W1, DCAF16, DHRS2, DIAPH1, DKC1, DKFZP434A062, DMAC2L, DNM2, DOC2B,
DOCK6, DRP2, DSP, EED, EGFR, ELK4, EML3, EP300, EPOR, EPX, ERC2, EVA1B, FAM174B, FAM182B, FAM222B, FERMT2, FH, FKBP1A, GABPB1, GABRP, GABRR2, GALK2, GATA3, GDI2, GFPT1,
GFRA3, GMFB, GRK2, GTF2IRD1, GTF3A, GZMK, H2BC8, HBQ1, HFE, HGS, HHLA1, HLA-DRB6, HLF, HLTF, HMGN5, HNRNPDL, HNRNPL, HS6ST1, HSPH1, IGF2R, IGFBP1, IGHM, IKBKE, IL16, IL17RC,
IL6, INAVA, JMJD7, KANSL1L, KDSR, KPNA6, LOC100508797, LONP2, LYRM1, MAPKAPK2, MELK, NGRN, NOSIP, NR0B2, OGT, OLFML2B, PLXNA1, PRPF18, PRUNE1, PTPRK, PUM2, RECK, RETREG2, RFPL2, RFX1,
RFX5, RNPS1, RPL18, RPL39L, SESN1, SHLD2, SIKE1, SINHCAF, SLC22A1, SLC29A1, SPINK2, SSTR3, STAT5B, TACC2, TALDO1, TANC2, TMEM258, TNFAIP8, USP14, VCAN
